Organism: Homo sapiens
Source: CM4AI KOLF21J CRISPRi Gene Perturbation Atlas, Harmonizome

Up-regulated genes (256):
ABTB1, ACO2, ADAM29, ADAM7, ADAMTSL5, ADH1A, ADM2, ADRA1A, AGER, AKR7A3, ALX1, ANO5, ARHGAP40, BMP8A, BRINP2, C16orf86, C19orf84, C1QTNF6, C8orf48, C9orf43, CA9, CAPN11, CARD14, CCDC148, CCDC27,
CCNI2, CD1D, CD27, CD36, CDH19, CDKL4, CEP15, CFAP47, CHRND, CIAO1, CLCN1, CLDN23, CNOT6, CNR1, COL20A1, CPLANE2, CPSF6, CR1, CRIP1, CRYBA1, CXCR2, CYP27B1, CYP2C19, DDX4, DDX47,
DNAAF5, DNAJC5G, DRAM2, EFHB, ELF2, ERVFRD-1, FAM90A1, FAT2, FGF9, FMR1NB, FOXP3, FXYD2, FYB2, FZD9, GABRA2, GDPGP1, GET4, GJA4, GLYATL3, GNGT1, GOLGA8H, GPR75, GPR85, GPRC6A, GRM6,
GSDMA, GUCY2D, H2AC25, H2BC12, H3C4, HACD2, HGD, HGF, HIGD1C, HNRNPA1L2, HS1BP3, HS3ST6, IFIH1, IL11RA, INSM1, IQCF1, IRAG2, KCNF1, KCNH1, KCNH2, KCNK17, KLK14, LAMA4, LAMP5, LIME1,
LIMS2, LKAAEAR1, LMOD3, LOXL4, LRRC43, MAPK11, MAST1, MBLAC1, ME1, METTL24, MKRN1, MLANA, MMP12, MOGAT3, MPZ, MRGPRX3, MT1X, MYCT1, NAGS, NBPF9, NCAPG2, NCMAP, NIPAL4, NLRP6, NOD2,
NPHP3, NSMCE2, NTF4, NUDT17, OCM, OPTC, OR2A14, OTOF, OVCH1, P2RX1, PADI2, PCBP3, PCDHA13, PCDHA8, PCDHGA4, PDCD7, PDE9A, PEAR1, PELI1, PEX11G, PGBD4, PHF21A, PKDREJ, PNO1, POLR2J2,
PP2D1, PPM1H, PRDM13, PRIM2, PRKG1, PRR19, PRSS21, PSD4, PSORS1C1, PTPN22, PTPRA, RAB24, RAB2A, RAB35, RAB3B, RABGGTB, RAD21L1, RASL11A, RFX5, RGL4, RGMA, RGS21, RGS6, RMI2, RPL12,
RPL23, RPL30, RPS12, RPS19, RPS29, RSRP1, RUNDC3B, S100G, SCN10A, SCUBE2, SDS, SERPINB4, SERTM2, SFXN5, SH2D7, SHISA7, SIGLEC10, SIT1, SLC12A3, SLC13A3, SLC47A1, SLC4A2, SLCO1A2, SMARCA1, SMG6,
SMPD1, SPACA9, SPATA9, SPMIP3, STK4, TACR2, TAF7L, TBC1D28, TBX10, TBX3, TBXA2R, TCEA3, TCEAL4, TECTA, TFCP2, THSD4, TLR7, TM4SF18, TMEM150B, TMEM154, TMEM156, TMEM223, TMEM269, TMPRSS11D, TNFAIP3,
TNFRSF13B, TNN, TNRC6C, TP53TG5, TPTE2, TSPAN10, TSSK4, TTLL1, TXNDC2, UBE4B, UBN2, UGP2, UIMC1, UNC5D, USP49, VAT1, VENTX, VIT, VSTM2L, WDFY1, WDR49, WDR72, WDR93, WNT7A, ZBED6,
ZC3H12B, ZFX, ZNF233, ZNF668, ZNF776, ZNF837

Silenced gene: MRPS31
